Huntington's disease DOID-12858 mouse GSE3621 sample 703
Mus musculus, Enrichr library Disease Perturbations from GEO

Study: GSE3621
Set type: genes differentially expressed in disease samples or models against controls
Resource: http://www.ncbi.nlm.nih.gov/geo/

Up-regulated or higher (229):
Snf8, Usp11, Gprasp2, Gapdh, Bex1, Idh3g, Morf4l1-ps1, Atp5f1b, Rps3a1, Ndufa1, Gm16409, Trmt112, Gm5526, Psma3, Rpl26, Bex3, Nbdy, Atp6ap1, Rpl19, Actg1, Cox6b1, Prepl, Zic1, Sqstm1, Fnta,
Gm16374, Rpl10a, Zcchc12, B2m, Cbr1, Ubc, Srsf5, Calb2, Trappc3, Vcp, Itm2a, Bcas1, Ndn, Prpsap1, Pcna, Npm1, Snrpn, 9630041G16Rik, Stmn3, Gap43, Ndufs5, Pabpn1, Mmadhc, Saraf, Luc7l3,
G3bp2, Rpl18a, Rps15a, LOC100504949, Gpi1, Pcnp, Peg3, Gng3, Rac1, Akr1a1, Ndufc2, Atp5pf, Gdi1, Dynlrb1, Sirt2, S100b, Ndfip1, Serinc1, Rpl39-ps1, Aplp2, Acyp2, Cox6a1, Gm13430, Hnrnpk, Rab3a,
Nsfl1c, Vim, Cox5b, Rpl7a, Ptgds, Rpl3, Tceal3, Rps20, Tceal9, Abhd16a, Rtl8c, Adnp, Hprt1, Rpl34, Myl6, Uqcrc2, Wdr6, Rplp2, Bex2, Olig1, Rps5, Snx17, Pgrmc1, Coxfa4, Ttr,
Gm4076, Ddx3x, Apod, Ubb-ps, Tmem147, Atp5f1a, Bhlhe22, Anapc5, Vdac2, Ifitm3, Snx2, Slco1a4, Gprasp1, Rpl10, Hspa8, Prpf8, Neurod1, Qrich1, Itm2b, Rpl6, Gabra6, Tspyl4, Rpl36, Chchd10, Hint1,
Rpl11, Hnrnpdl, Rps8, Ppp2r1a, Gprc5b, Srsf6, Gas5, Fus, Rps11, Uqcrb, Ndufs7, Slc6a15, H3f3b, Srp54a, Rnf167, Zcchc18, Bsg, Rpl7, Gng11, Gdi2, Vps28, Stmn2, Pank4, Xist, Mycbp2,
Morf4l2, Nap1l5, Igfbp2, Psma5, Tuba1b, Pebp1, Rpl18, Got1, Vdac3, Extl2, Eef1a1, Morf4l1, LOC630855, Nars1, Atp5mc3, Rps9, Hnrnpa0, Ndufb11, Cstf2t, Rpl24, Rabac1, Marcks, BC094435, Anxa5, Rpl41,
Nae1, Rps15, Ndufa13, Rnaset2b, Slc25a4, Gnas, Vbp1, Atp5mc1, Rps6-ps4, Eif1, Higd2a, Selenom, Naca, Rpl32, Rpl4, Trir, Sdha, Hnrnph2, Ppia, Psmb3, Ftl1, Cadps2, Eif3c, Scg5, Tspan3,
Antkmt, Mdh2, Psme1, Tprg1l, Rpl28, Rps3, Gng10, Rpl22l1, Gaa, Ywhaq, Maged1, Cbx4, Atp5po, Cntn6, Gm12191, Actb, Prmt1, GM19420, Tuba1a, Septin4, Nap1l2, Klhl9, Rpl23, Oaz1-ps, Sumo2,
Gnb1, Tmx4, B230214O09Rik, Eef1a2

Down-regulated or lower (371):
Erc2, Cbx6, Nat8l, GM3601, Dkk3, Ak5, Cyfip2, Plpp3, Rgs7bp, Cacnb3, Cacna2d3, Jph4, Drd1, Chst1, Klhl2, Atp6v1d, Fos, Atp5mk, Prmt8, Itih3, GM19550, Gm6788, Rasgrf2, Rbfox3, Kalrn,
Ddn, Prkar1b, Ubl3, Rgs4, Tspoap1, Rnf227, Cyp46a1, Vamp1, Lamp5, Rps28, Pde1b, 2310058N22Rik, Dusp14, Rplp0, Klc1, Ncdn, Dynll1, Itpr1, Pde2a, Kctd12, Mbp, Hpcal4, Rab6b, Pink1, Fa2h,
Fnbp1l, Fbxl16, Gria2, Kcnj10, Arc, Zbtb18, Gjb6, Dnm1, Mmd, Rph3a, Atp6v1g2, Nnat, Chgb, Sparc, Lynx1, Rtn4, Prkcb, Tyro3, Vti1b, Mcf2l, Dync1li1, Uqcrfs1, Selenop, Ank, Mtcl3,
Pde10a, R3hdm1, Ndrg4, Rasl10b, Gfap, Ssbp4, Mal, Gad2, Tppp, Vsnl1, Nme1, Crym, Gda, Clstn1, Pvalb, Dzank1, Egr3, Tamalin, Ppp1r1b, Cltc, Sparcl1, Tspan7, Rps2, Iqschfp, Ptk2b,
Mobp, Nefh, B230337E12Rik, Celf5, Rpl17-ps10, Fkbp1a, Plk2, Mal2, Dusp6, Cadm4, Calm1, Gria3, Kcna1, Efhd2, Actr3b, Hspa5, Synpr, Hpca, Plcxd2, Nrsn1, Gja1, GM19558, Fabp7, Copg1, Olfm1,
Slc39a10, Wfs1, Rpl27a, Scn4b, Mt2, Ccl27al, C330006P03Rik, Rap1gap2, Avp, Agt, Rheb, Gstm5, Sv2b, Pisd-ps1, Bcan, Fam131a, Gpm6b, Trim9, Cpne5, Mapk1, Rnd2, Tuba4a, Nsmf, Sipa1l1, Atp6v0e2,
Camk2a, Camkk2, Ociad1, Zfp365, Ctxn1, Slc22a17, Pld3, Fam171b, Kcnc2, Ywhah, Nefm, Stum, Atp1b1, Atp2b1, Lingo1, Scg2, Pmch, Gng7, Ppp1r13b, Xbp1, Osbpl1a, Rcan2, Sgtb, Stmn4, Atp5f1d,
Bhlhe40, Nptx1, Hsph1, Nrgn, Rps14, Gm3579, Htra1, Camkv, Arpp19, Gabbr1, Wipf3, Gabra4, Smim13, Atp1a1, Slc1a2, Scd2, AI593442, Hlf, Mt3, Dlg4, Erdr1x, Serpini1, Pgm2l1, Dgkz, Fbxo2,
2900054C01Rik, Stxbp1, Pgbd5, Lzts3, Eno2, Ppp3r1, Trank1, Aldoc, Pcp4, Map2k1, Smim48, Rasgrp1, Enc1, Nr4a1, Syt1, Thy1, Slco1c1, Rgs2, Kcnip2, Rhob, Akap11, Ttyh1, Cck, Apoe, Sub1,
Cdk17, Pdp1, Psd, Ca11, Tpt1, Dclk1, Fam81a, Adgrb2, Cartpt, Ndufa12, Rgs8, Dynll2, Ckb, Camk2b, Gad1, D430019H16Rik, Hpcal1, Ppp3ca, Plppr4, Fbxw7, Slc17a7, Rbfox1, Grm3, Rpsa, Mid1ip1,
Gm8225, Cpne6, Homer1, Pcsk2, Ppp1ca, Cplx1, Rian, Syn1, Ap1s1, Gm14290, Chn1, Mfge8, Cpe, Foxg1, Brinp1, Mef2c, Daam1, Hspa1b, Camk2n1, Pgam1, Elovl5, Elmod1, Vxn, Atp2b2, Nlk,
Eif4a2, Ndrg2, Nsf, Tsc22d1, Itpka, Nefl, Crip2, Necab2, Map2, Scn2b, Tspan13, Diras2, Glud1, Mt1, Prkce, Ccl27b, Manf, Arf3, Cdk5r1, Rasl11b, Vstm2l, Pacsin2, Dusp1, Pi4ka, Tmem132a,
Tmem178, Sh3bgrl3, 9630010G10Rik, Ntsr2, Snap25, Psmc5, Mgll, A830039N20Rik, Fabp5, Cplx2, Rab15, Ociad2, Abhd3, Vip, Ca2, Calr, Fam107a, Sst, Qdpr, Selenow, Lmo4, Rpl38, Npy, 2310022B05Rik, Cap2,
Kcnab1, Septin7, Snhg11, Hba-a2, Bbln, Camta2, Penk, Ppp1r3c, Ankrd63, Basp1, Clu, Adcy1, Mapk10, Stx1a, Arl6ip1, Igfbp5, Sez6l2, Glul, Iqsec3, Pak1, Slc24a2, Nckap1, Ngef, Ldhb, Wsb2,
Aco2, Shisa4, Mast3, Nptxr, Cx3cl1, Plp1, Hmgcs1, Sptbn2, Nrn1, Rpl31-ps12, Hsp90b1, Dync1h1, Cracdl, Cacng3, Hbb-b1, Atp2a2, Bnip3, Wasf1, Egr1, Septin5, Arpp21
